Gene set: UBAP2
Organism: Homo sapiens
Source: Harmonizome dataset CM4AI KOLF21J CRISPRi Gene Perturbation Atlas
Set type: gene perturbation
Association: gene-gene perturbation associations by differential expression of gene A following perturbation of gene B
Measurement: gene expression by RNA-seq
ubiquitin associated protein 2. The protein encoded by this gene contains a UBA (ubiquitin associated) domain, which is characteristic of proteins that function in the ubiquitination pathway. This gene may show increased expression in the adrenal gland and lymphatic tissues. Alternative splicing results in multiple transcript variants. [provided by RefSeq, Sep 2013] (NCBI Entrez Gene Database, 55833)

Increased expression (269):
SMIM17, RBBP8NL, GRAPL, BBS5, AGT, IL2RB, LEF1, ALOXE3, CCDC152, TMEM217, LRRK2, GCKR, FBXO40, DTX3L, ITGBL1, EPHX4, PGAM2, CRYBB3, CAMK1G, KRTAP5-11, PITX3, DEUP1, MUC1, FPR1, MAP1LC3C,
OR52A5, SPINK6, C8orf74, DGAT2L6, APOA2, SLC16A8, FGL2, HES7, HBA1, TSGA13, UNC13C, RIMBP2, POLR2I, CC2D2B, ARHGEF15, MPP4, FAM181B, TDO2, GAD1, FAM9B, CYP4A22, LEP, BTBD16, RHOJ, AMIGO3,
MMRN1, FAM110D, C21orf140, SULT6B1, UBE2U, PMCH, ADAMTSL5, NCKAP1L, WDR5B, UBA7, SLC28A3, TTLL8, KIF2B, IL2RA, MYO16, RAPSN, KLRK1, LOC124906892, KNL1, H3-5, MCHR2, ST6GALNAC2, PROP1, GPX5, DNAAF1,
STX11, TMPRSS3, ASB4, GC, DEPP1, TBXT, OR56B2, SPMIP8, PVALEF, H3C14, CFAP73, DNAAF6, H2AC1, ERFE, ALKAL1, CFAP100, CCDC163, OR52E5, ABCA9, LTB, CHRD, ERVFRD-1, EDAR, TRIM63, ACOT1,
ISM2, NRN1, SOX1, SRMS, ARID3C, WDR87, C3orf80, SLC22A25, PCDHGC3, GPR83, OR10AG1, SRP9, C6, GSC, SLC12A3, CFAP45, KLRF1, MYH13, SCRT1, SLC26A9, GP1BA, SLC32A1, INHA, PLET1, CYS1,
TRIM55, DRD2, P2RX2, PDZRN4, CATIP, EGR3, FBXL22, MAP3K19, IFRD1, PKHD1L1, NPPA, LRRC43, GFI1B, EREG, OR56A4, SLURP1, DQX1, OTC, AQP7, CLRN1, CXCR6, KLK5, CFAP47, TBX1, EFCAB12,
KCNA2, ARHGAP40, HPGDS, MEPE, CNR1, DKK1, LRRN4, ST7, ZNF835, BTG4, ORM2, ALDH3A1, GCGR, FBL, LRRC3, SIGLEC15, GCNT3, DLX3, PRSS38, GPR61, SLC38A3, HSD11B1, PLCD4, CSDC2, BHLHA15,
APOH, PIK3R6, C9orf50, SP100, GH2, MYOZ2, CEACAM20, GH1, SHISA3, POTEJ, PADI1, TGM1, LRRC74B, A1CF, DUOXA1, SULT1C3, RTN4RL1, ACSM4, KIF12, DES, APOA1, TRPM8, OR6B1, ISLR2, PITX2,
PRSS55, ALDH1L1, CHRFAM7A, FAM216B, ARFGAP1, PRRG3, TTC4, YJU2B, SH3BGRL, SP140, MIS12, LYPLA2, FERMT3, YY2, GALC, IL17RD, H1-5, LAMC2, ZNF24, MDFI, PCGF2, TMEM179B, MICU1, H4C3, RBPJL,
SH3GL2, ALAS1, FABP7, FANK1, DDT, RND3, ZNF407, PRSS16, FBXL15, HEBP1, DMD, TOLLIP, DLG3, PSD3, GSTA4, ANKUB1, AGPS, PTPDC1, CREB3, PACRGL, SLC25A53, FEZ2, IQGAP2, ZSCAN16, CHST13,
TRIM22, ZNF214, ZC3H6, GET1, OR2F1, MTHFD1L, NTM, SF3B4, CEP131, ZSWIM9, PGM1, BRD10, GDF15, SNAPIN, EMC9, NR4A1, ARHGEF3, TSPAN15, TPGS2

Decreased expression (136):
UBAP2, DYNLL2, IRGM, ZNF98, SH2D3C, CDH6, SMIM38, OTOGL, C16orf86, LMO1, GFAP, ARHGEF6, GPR20, PLGLB1, FLI1, CHADL, GLRA3, LAMP5, SPINK14, TSHZ1, GALNT9, TRMT10B, SMO, SLC46A3, MVK,
LIPT2-AS1, H3-7, NIBAN3, PI4KB, TBC1D3L, XKR7, LAMA4, CFAP52, LSG1, PRRT4, AASS, SVEP1, KLHL31, FAM3D, OVGP1, LHCGR, SMIM47, PRAM1, ECM1, PEX5L, RANBP3L, AGXT2, DCLK3, RAD9B, CD200R1,
GAB3, CALB2, GPRC6A, PRKG2, ZNF750, PRPH2, SEC22C, FAM174B, LYPD5, TTPAL, BCL10, BMI1, TTC3, PIERCE1, CHD3, COX4I1, DDX25, MYL7, SNURF, STRADB, TSSK3, DPPA2, AKR1C1, SRSF11, NDUFA1,
RSRC2, TIGD7, PNPLA7, CPE, DSP, PROM1, ZNF226, GCNT7, MATN4, HBEGF, GPAT3, MMP21, RNF20, UBE2V1, SMIM36, VWC2L, MEX3D, C22orf39, NDUFA2, PROX1, CEBPZ, MAMDC2, RNF168, ERLIN1, GOLGA6L9,
CHST10, SRSF2, ATAD2, SLC37A1, LOC107985101, MN1, MORF4L1, JOSD1, CHEK1, UCK2, F2R, DPY19L3, ATXN1, DNAJC3, TMEM201, VGF, PDZD8, PP2D1, HSD17B2, VPS25, CYTIP, MOB2, IAPP, GLYCTK, LPCAT2,
LHFPL6, RBM12, PGM2L1, SLC35D1, VWA2, CEP152, MTERF3, RAB9B, SAP30L, CAPN15, CHCHD2
